Gene list: Bcl6 Mediates Chemoresistance Myeloid GSE133112 2
Species: Homo sapiens
Database: Enrichr library RNAseq Automatic GEO Signatures Human
Study: GSE133112
Set type: genes differentially expressed between conditions of a GEO RNA-seq study

Up-regulated or higher (250):
PTPN1, LDLR, TSPYL2, NSUN3, AKR1C1, ATXN1L, SQSTM1, BTN2A1, BRPF3, ACTR1A, WDR26, SAP18, CCNK, STX5, SAP30BP, RHOC, ZNF143, ABCD4, PHTF1, CRK, CNOT4, RAB7A, SECISBP2L, NUMB, PLEKHO2,
MAP3K3, GLUL, AKR1C3, SLC7A11, PMAIP1, OSER1, RAB5B, TOB2, ZNF394, STX3, GCLC, MICB, CNNM4, GABARAP, HMOX1, GPAT3, TOX4, CEMIP2, ZFYVE1, CYTH2, FLCN, IRAK2, YWHAG, CSRNP1, NCOA3,
DNAJB6, ZNFX1, TUT7, KCTD10, ATP6V1A, ANXA1, ZSWIM6, ABHD4, ATF3, ACIN1, PTGR1, RBM23, CREBRF, MTRNR2L11, IP6K1, CLU, VCP, SON, KIAA0232, EP300, ZFAND2A, KIDINS220, HSP90AA1, MERTK, BRAF,
JAK1, ATP6V1B2, NQO1, IP6K2, GOLGB1, GTPBP2, PGD, TAOK3, TSPYL1, SDF2, LPIN2, BNIP3L, UBB, MAP1LC3B, FAM53C, KHNYN, IL7R, UBC, BCORL1, UBE2Z, MTRNR2L8, HIPK1, DHX38, FTL, STAT2,
CHORDC1, CDKN1A, ABCB1, PHACTR1, CASP4, PPP1R15A, RAPGEF2, PPP1R15B, ZNF473, MICU1, DENND5A, FNIP1, AHSA1, RNF10, CSGALNACT2, SPAG9, CRIM1, UBAP1, YPEL2, RNF6, GSR, SMCR8, GATAD2B, KDM4A, MTRNR2L1,
CTSL, TRIM16L, FDFT1, ERN1, INPP5K, UGDH, MXD1, AFF1, SPP1, RNF111, EMC3, ALAS1, RFFL, POLR2A, LATS2, UBR4, ZC3HAV1, BCL6, SDE2, PRDX1, RAF1, WIPF2, SUPT6H, ST13, TES,
SCAF4, ZBTB34, KDM5B, CHMP1B, CLASP1, SLC39A7, TNFRSF10D, RBM4, EMP1, GLA, ZC3H11A, ATP6V0D1, SOD1, VCPIP1, CTDSP2, STK4, IST1, STIP1, AGO2, NRDE2, ZNF548, EAF1, COPA, ZNF217, RIT1,
HDLBP, CHD2, OSBP, ADAM17, PIR, ATXN7L3, CARD6, QRICH1, MTCH1, MED13L, PSMC4, ELF1, VPS4B, UFD1, STAU1, RSF1, PELI1, NUFIP2, BRD2, PELI2, TRIM16, MBD1, SEC14L1, PLEKHB2, BAG3,
KLHL6, JMJD6, ILRUN, TET2, PSEN1, OSBPL2, NPC1, DNAJB1, DDIT3, TNRC6B, FTH1, TMEM127, DNAJA4, KDM5A, GCLM, SETD5, WASF2, MAFF, TPD52L2, GDI1, TXNRD1, PDE4DIP, DAZAP2, ATP6V1G1, APLP2,
SRXN1, TP53INP2, PIKFYVE, EPHX1, PDPK1, CLK3, GABARAPL1, RBM5, PIP4P1, AKT1S1, BRD8, LITAF, ZBTB40, LMBR1L, SARAF, DNAJA1, BRAP, NEU1, SRGN, GBF1, CPEB4, NXF1, CFAP70, VPS39, CSRNP2

Down-regulated or lower (250):
ACAP1, ADCY3, ADGRG5, AIF1, AK2, AKAP1, AKR1A1, ALDH18A1, ANP32A, ANP32B, APEH, APEX1, ARHGDIB, ARHGEF6, ATIC, ATP2B4, ATP5MC1, BCAT1, BEX3, BHLHE40, BLMH, BRI3BP, BTK, BUB1B, C1QBP,
CACNA2D4, CAD, CAMK1D, CAMK2G, CAMKK2, CCDC57, CCDC86, CCL2, CCND2, CD300LF, CD33, CD34, CD93, CDC20, CDCA7, CDK4, CELF2, CIITA, CIT, CKLF, CLN6, CMSS1, COLGALT1, CRACR2A, CRYL1,
CTPS1, CUTA, CYB561, CYFIP2, DDX11, DDX21, DDX31, DEF6, DGLUCY, DKC1, DNMT3B, DOCK2, DPH2, EBNA1BP2, EEF1B2, EHMT2, EIF4G3, ENDOD1, ERGIC1, FADS1, FADS2, FAM78A, FARSB, FBL, FBN1,
FXYD6, GBP5, GCNT1, GPI, GTF3A, HACD3, HEATR1, HEATR3, HK2, ICMT, IFITM2, IFRD2, IGFBP4, IGSF10, IMPDH2, INPP5D, IPO4, IRAK3, ITGA4, ITGAM, ITGB2, KANK1, KIF21B, KIT, LDHB,
LIF, LMNB1, LPCAT1, LRP8, LY75, MAP4K1, MAPKAPK3, MARVELD1, MCM2, MCM3, MCM4, MCM6, MCMBP, MDH2, MDN1, MEST, MIPEP, MPI, MRPL3, MRPS25, MRTO4, MSH2, MTHFD1, MTHFD1L, MYB,
MYBBP1A, MYC, MYO18A, MYO19, NAV1, NHSL2, NME1, NME2, NOL6, NOLC1, NUCKS1, NUP210, NYNRIN, PA2G4, PAICS, PAK1, PALD1, PARP1, PARVB, PEBP1, PFAS, PGM1, PIK3C2B, PLAU, PLCB2,
PLK1, PLXNA1, PLXND1, POLR1A, POLR1B, PPA1, PPRC1, PPT1, PRKDC, PRR5L, PSTPIP2, PTMA, PUM3, PUS1, PXDN, RAP1GAP2, RCSD1, REC8, RFC3, RFTN1, RNF187, RPL10A, RPL12, RPL22, RPL23A,
RPL3, RPL36A, RPL37, RPL7A, RPLP0, RPS14, RPS17, RPS18, RPS19, RPS24, RPS8, RPSA, RRP12, RRP1B, RSU1, RUVBL1, S100A4, SACS, SCFD2, SFXN3, SKA3, SLC27A2, SLC29A1, SLC43A3, SLC45A3,
SMS, SORL1, SPINT2, SRM, SSRP1, ST3GAL4, ST6GAL1, STAT5A, TARBP1, TBC1D5, TFDP1, TIMCC, TIMELESS, TIMP3, TM7SF3, TMC8, TMED3, TMEM120B, TMEM273, TMEM63A, TMPO, TNS3, TP53, TPCN1, TRAP1,
TRIM14, TRIM65, TSR1, TTC3, TTF2, TTLL12, TUBB, TXNIP, TYMS, UBA7, UBE2L6, UCK2, UNG, UQCC2, URB1, URB2, UTP20, VAMP8, VASH1, VAV1, VPS36, WDFY4, WDR43, WDR5, ZMYM3
